# MAST2 knockdown 96h A549

Organism: Homo sapiens
Source: Enrichr library L1000 Kinase and GPCR Perturbations
Set type: genes differentially expressed after knockdown, knockout, mutation or overexpression of the named gene
Resource: https://clue.io/

Up-regulated or higher (300):
AAR2, ABCD1, ADAM18, ADARB2, ADCY1, ADPGK, ADRA1A, ALX3, AMOT, ANGEL2, ANKFY1, ANKRD26, ANKRD53, ANKS1B, APAF1, APC, APC2, API5, ASB4, ASMTL-AS1, AVP, AVPR1A, AVPR2, BAG4, BAIAP2,
BEST1, BLTP1, BMP3, BOK, BTBD7, BTK, BTN2A2, C1orf35, CACNA1B, CACNA1C, CADM3, CBLL1, CCL24, CCR6, CD101, CDK5R2, CDKN2A, CEBPE, CHD7, CHTOP, CLDN11, CLDN14, CLK3, CLPX, CMKLR1,
CNTFR, CREBBP, CRYBB2P1, CRYBB3, CSF2RA, CYP2U1, CYTH3, DCAF13, DCLK2, DDX28, DGKE, DKFZP434C153, DNAJC28, DNTTIP2, DPF1, DPP6, DR1, EEF1A1, ELL, ELMO2, ELP3, ENTPD7, EPHA1, EPM2A, ESS2,
ETV1, EXTL3, F2RL3, FAM76A, FASTKD4, FBXO21, FBXO4, FCGR1A, FEM1B, FETUB, FGF6, FLJ20712, FOXH1, FOXN1, FOXN2, FSCN2, FZR1, GAB1, GCM1, GNAO1, GPLD1, GPR68, GPR75, GRIK4, H2AC18,
H2BC15, H4C13, HAAO, HCG26, HESX1, HLA-DOA, HOXD9, HRH3, HTR6, IGSF9B, IL26, INPP4A, IRS4, ITPKA, IVD, JPH3, KCNA4, KCND3, KCNIP2, KCNK10, KHSRP, KLF17P1, KLHL35, KLK15, KSR1,
LAMB4, LATS1, LCMT2, LINC01587, LINS1, LMF2, LOC100131510, LOC100294145, LOC51145, LPAL2, LPCAT4, LRAT, LYRM2, MAGEA8, MAGEB3, MAGEB4, MAN1A2, MAP6D1, MAPK8, MAPK8IP1, MAT2A, MBL1P, MCF2, MED27, MKRN3,
MKS1, MMACHC, MMP25, MROH9, MRPL19, MRPS2, MSI1, MTNAP1, MTOR, MVB12B, MYBBP1A, MYO9B, MYT1, MYT1L, N4BP2L1, NCLN, NDUFAF7, NEU2, NEURL1, NIPAL3, NKX6-1, NOP14-AS1, NRF1, NUFIP1, NUP50,
NYX, OLIG2, ONECUT1, OR2H1, OR2J3, OR3A1, ORC5, OSBP, OXCT1, P2RX3, PAK5, PAK6, PAPPA2, PARP6, PCDHB17P, PCDHGA11, PCDHGA3, PCDHGC3, PCYT1A, PCYT1B, PDIA2, PDX1, PHKG2, PKD2L2, PKNOX1,
PLCL2, POU2F1, POU3F2, POU3F3, POU4F1, PPARA, PPIAL4A, PRAMEF12, PRDM5, PROZ, PSEN2, PTGDR2, QKI, QTRT2, RAB40A, RAD51B, RAI1, RASAL1, RASGRP2, RBM26, RBM48, RDH8, REM1, RENBP, REPS1,
RFXAP, RINT1, RNASEH1, RPL23A, RPS18, RPS23, RPS6, RTF1, RUNDC3B, SEPTIN4, SETD2, SETDB1, SFSWAP, SGCD, SH2D3C, SHC3, SIGLEC8, SKIL, SLC15A1, SLC20A2, SLC22A7, SLC35A1, SLC5A12, SLC5A2, SLC6A11,
SLC8A1, SLITRK2, SOS2, SP1, SP2, ST20, STEEP1, STRN, SUPT4H1, SYF2, TAP2, TBXA2R, TECTA, TEX14, TEX28, TIAM1, TLX2, TMEM238L, TMEM59L, TMSB10, TOR1A, TRIM48, TRPC5, TRPV2, TUBB7P,
TULP1, U2SURP, UBE3A, URB2, VAV2, VHL, VPS11, VPS8, VRTN, WDR33, WSCD2, XYLB, ZBP1, ZBTB14, ZBTB6, ZC4H2, ZNF174, ZNF3, ZNF613, ZNF614, ZNF639, ZNF696, ZNF778, ZNF839, ZXDB

Down-regulated or lower (300):
NTN3, JMJD6, GGA1, KCNV1, ZNF335, OTUD7B, NACA4P, RPL7, FAM106A, MAPKAPK2, NPFFR1, RPL3, ACR, ATXN2L, KCNH1, RPS20, ZIC4, CCDC87, FGF22, IQSEC2, MED31, NENF, PRO2012, FGF17, PURG,
SEC22A, KCNJ14, ATXN3L, GCKR, EPHA5, SNTB2, ACRV1, CCHCR1, TEX11, NUDC, CCDC33, CDKL2, LENEP, KLHL1, RHD, THRB, CHRNA6, RPL24, TBX19, PRKAR2A, CCKAR, ZNF79, ATG10, GAGE1, RPL12,
CEBPB, SIX6, WWC2, LYPLA2, GCNT4, MTMR8, SPTA1, CFAP74, LMO1, SYN3, PHLDB1, OR3A2, TMPRSS15, GPR39, UBXN1, LGALS13, H2AC15, TRMT9B, ULBP1, N4BP2L2-IT2, SOCS7, CFL1, EDA, SCIN, ITGB1,
EIF3F, GSG1, ANKRD2, SPN, SSX3, H3-4, LOC730227, NF2, ACKR2, ANXA2P3, LOC100130331, LMX1B, SIRT6, SCUBE3, MYL7, RPL22, ODF1, CCDC15, RHO, OR2H2, THAP11, PAX7, MPL, RPL9, CRHR2,
CRYGC, USP29, BRD7P3, RASGRF1, ZNF132, PTGER1, BMP8A, NT5M, HTR1D, AMIGO2, SIM1, MRC2, OR7C1, FOXD2, DISC1, KCNAB3, CST8, TTPA, SHBG, FSTL4, GPR31, RPL15, OR2F1, ZNF460, ZC3H7B,
SQSTM1, DPYSL2, MYH15, DPY19L1P1, STK38, MAST2, HYDIN, TMCO1, BCL3, HNF4A, SDHB, GJA9, LYZL6, EFCAB11, SNX29, CPLANE2, TMA7, CYP3A43, CFAP410, PAPSS2, VPS16, COL19A1, GPR135, TRPC7, TBX6,
SAGE1, MIA2, LYPLA2P1, GAPDH, ADRA1B, CCDC30, CLDN9, PIGQ, RPL6, RPL3L, IFNA6, NCKIPSD, KIFC3, COQ8B, LINC01565, RPL13P5, KIR2DS1, SMG6, DLGAP2, CACNG1, WNT8B, TRPV5, PPP1R2C, RPL30, MYOG,
DNM1, KCNA2, H2AP, MIP, TUBA1C, SYNGR4, GPR45, FOXE3, NFIC, KRT38, SEMA4G, PDGFB, IL17A, GSN-AS1, HBQ1, SIX5, OR10C1, GMEB1, NEUROD6, ETV3, RUNX2, BTG4, RPL13A, MTNR1B, LINC03124,
OSGIN2, TPT1, RXFP3, ALOXE3, HTR1A, CBX8, LRIT1, HFE, OR1D2, TUBA1B, FAM110D, HRH2, QPCTL, CFAP46, PRPS1L1, TRAF2, PRSS23, KRT8, CCDC28B, PBOV1, DRD3, MIER2, S100A6, RPS15A, TCP10L3,
MVK, ERICH1, GJD2, NPHP1, SLC17A2, CSF2, PRDM16, ZNF197, DNAJC16, DOCK5, TFDP3, NR6A1, OR1F2P, IDS, PARD6B, KRT8P12, SYT12, YES1, OPRM1, ANKMY1, CTAGE1, FOXD3, CAPN10, CHRNE, KEL,
PLA2G2E, PNPLA2, ASAP3, RPSA, GHRHR, OCM2, NUDT7, SHMT1, RRAGA, CDH20, GPR162, GPR25, TSSK1B, PTCH2, SGK2, IFT122, COX10, DMWD, ACOT11, KRT33B, INO80D, SH2B1, TOP3A, SPATA6L, GUCY1A2,
CNGA3, RPL17, NTN1, TUSC2, LOC100130741, EFCAB6, ULK4, N4BP3, ADCY10, FHL3, LRRC23, TAL1, UBQLN3, RARB, MYH7, PPFIBP2, RASSF8, RPL35A, STK3, TNR, RPS9, PLAC4, RBMXL2, NME1, GABRG3
